Gene list: CPC020 PC3 24H-doxazosin mesylate-10.0
Species: Homo sapiens
Database: Enrichr library LINCS L1000 Chem Pert
Set type: genes differentially expressed after treatment with a drug or compound
Resource: https://clue.io/

Up-regulated or higher (18):
- ACKR4 (atypical chemokine receptor 4)
- ARHGAP35 (Rho GTPase activating protein 35)
- BEST2 (bestrophin 2)
- BMP15 (bone morphogenetic protein 15)
- CEP85 (centrosomal protein 85)
- CHCHD7 (coiled-coil-helix-coiled-coil-helix domain containing 7)
- DR1 (down-regulator of transcription 1)
- EPB41L1 (erythrocyte membrane protein band 4.1 like 1)
- ITIH3 (inter-alpha-trypsin inhibitor heavy chain 3)
- KCNF1 (potassium voltage-gated channel modifier subfamily F member 1)
- L1CAM (L1 cell adhesion molecule)
- REEP4 (receptor accessory protein 4)
- RFX1 (regulatory factor X1)
- SLC30A10 (solute carrier family 30 member 10)
- SLC38A7 (solute carrier family 38 member 7)
- SOX11 (SRY-box transcription factor 11)
- TLE6 (TLE family member 6, subcortical maternal complex member)
- ZNF91 (zinc finger protein 91)

Down-regulated or lower (27):
- ADAM5 (ADAM metallopeptidase domain 5 (pseudogene))
- AKAP13 (A-kinase anchoring protein 13)
- ALDH7A1 (aldehyde dehydrogenase 7 family member A1)
- AQP7 (aquaporin 7)
- ATG9A (autophagy related 9A)
- CASP5 (caspase 5)
- CCDC106 (coiled-coil domain containing 106)
- CCHCR1 (coiled-coil alpha-helical rod protein 1)
- CDK7 (cyclin dependent kinase 7)
- CREB3L1 (cAMP responsive element binding protein 3 like 1)
- CREBZF (CREB/ATF bZIP transcription factor)
- CYP4A11 (cytochrome P450 family 4 subfamily A member 11)
- DCAF11 (DDB1 and CUL4 associated factor 11)
- DNAJC6 (DnaJ heat shock protein family (Hsp40) member C6)
- DPT (dermatopontin)
- EDNRA (endothelin receptor type A)
- EXTL3 (exostosin like glycosyltransferase 3)
- GFI1B (growth factor independent 1B transcriptional repressor)
- GLI2 (GLI family zinc finger 2)
- IPO9 (importin 9)
- JADE2 (jade family PHD finger 2)
- LSR (lipolysis stimulated lipoprotein receptor)
- MAPKAPK5 (MAPK activated protein kinase 5)
- PIN1 (peptidylprolyl cis/trans isomerase, NIMA-interacting 1)
- RBM15B (RNA binding motif protein 15B)
- STK38 (serine/threonine kinase 38)
- TIMM17B (translocase of inner mitochondrial membrane 17B)
